Organism: Homo sapiens
Source: Enrichr library Disease Perturbations from GEO
Set type: genes differentially expressed in disease samples or models against controls
Resource: http://www.ncbi.nlm.nih.gov/geo/

Up-regulated or higher (231):
ABHD17A, ADIRF, ALDOC, AMPH, ANP32B, APLNR, APOC1, APOD, APOE, ATP5F1B, ATP5F1E, ATP5MC3, ATP5ME, ATP5MF, ATP5MK, ATP5PF, ATP6V0D1, ATP6V0E2, ATP6V1A, BEX2, BRD2, C11orf96, C1orf122, C1QB, C3,
C4A, CALB2, CAPN3, CARNS1, CHCHD2, CLDN5, CNP, COPS9, COX5A, COX5B, COX6A1, COX6B1, COX7A2, COX7C, COX8A, COXFA4, CRYAB, CSRP1, CST3, CTSH, CUEDC2, CUTA, DBI, DCTN3, DIRAS2,
DOK5, DSTN, EDF1, EEF1G, EEF2, EFHD1, EIF1, EIF3CL, EIF3L, ELOB, ENO2, EPB41L4A-AS1, FAM107A, FAU, FGF13, FTH1, FTL, FXYD6, GABARAP, GAD1, GAPDH, GDF1, GFAP, GPX1, GPX4,
GSTO1, GUK1, H4C3, HBB, HINT1, HLA-A, HLA-DPA1, HS3ST4, HSBP1, HSPB1, IFITM2, IFITM3, IGFBP7, ITPK1, JTB, LGALS1, LOC100505584, MAGED1, MAL, MGLL, MICOS13, MIF, MOBP, MT-CO3, MT-ND2,
MT-ND3, MT1E, MT1F, MT1H, MT1HL1, MT1X, MT2A, MYBPC1, MZT2A, NAA38, NDRG2, NDUFA11, NDUFA13, NDUFB2, NDUFB8, NDUFS5, NFKBIA, NICOL1, NOP53, NRIP3, NUCKS1, OAZ1, PABPC1, PABPC3, PAQR6,
PARK7, PINK1, PLLP, PNMA8A, POLR2I, PRDX1, PRR11, PRR18, PTGDS, PTMA, PTMAP5, RNASEK, RPL10, RPL10A, RPL12, RPL13, RPL13A, RPL13AP6, RPL14, RPL15, RPL17, RPL18, RPL18AP3, RPL19, RPL21,
RPL22, RPL23A, RPL24, RPL27, RPL27A, RPL28, RPL29, RPL3, RPL32, RPL35, RPL36, RPL37, RPL37A, RPL38, RPL39, RPL41, RPL5, RPL8, RPLP0, RPLP1, RPLP2, RPS11, RPS13, RPS14, RPS15,
RPS16, RPS17, RPS18, RPS19, RPS19BP1, RPS2, RPS20, RPS21, RPS25, RPS26, RPS27, RPS28, RPS29, RPS4X, RPS5, RPS6, RPS7, RPS8, RPS9, RPSA, SALL2, SCRG1, SEC62, SELENOM, SERF2,
SERPINA3, SMDT1, SNHG6, SNRPD2, SNX3, SOD1, SPARC, STMN4, SYNGR3, TAFA1, TCEAL3, TF, TMEM14A, TMSB4X, TNS3, TOMM7, TUBA1A, TUBB, TUBB3, TUBB4B, UBA52, UBC, UQCR10, UQCR11, UQCRH,
UQCRQ, VAMP7, WASH2P, WASH3P, WDR45B, ZBTB16

Down-regulated or lower (369):
F3 TMBIM6 LRIG1 SOX9 MEIS2 ANO3 MRFAP1 SHTN1 CAMLG PDE2A TSPYL4 TUBB2B TP53BP2 NPIPA1 GAP43 STXBP1 ZNRF3 NDUFA12 NOTCH2NLA EIF4H SLC35A1 CXXC5 ADGRL1 SEPTIN3 PHYHIP
DENND10P1 KCNJ4 RUNDC3A LAPTM4A PRKACB MAST3 TCF4 RTN1 SH3GL2 LZTS3 PEA15 SLC1A2 CARTPT RGPD6 GRAMD1B LUZP6 PTPRK SLC17A7 BAG3 HEY1 SELENOW BEX1 EIF3H NGRN DDX17
FLJ22184 HARS1 CEBPB SF3B1 ANKRD20A9P ANKRD27 RASEF ACTG1 LMO4 NEFM CAMKV FLRT2 ZNF322 NPTX1 TRPS1 SOWAHA HSPA1B BEX3 HSPA2 IRF2BPL CLSTN1 LRP4 AK5 HSP90AA1 CELF2
FGFR3 NACA4P MALAT1 XIST SCN3B CUX2 SERPINE2 TXNIP HMGN1 CHI3L1 RSRP1 GALNT17 PRAG1 DDN CAMK2N1 CELF5 CACNA1A YWHAG GABRB2 PLSCR4 ITM2C NCKAP1 MAP1B RASGRP1 MSMO1
FBXW7 B4GALT5 SPARCL1 TGFBI NPTN CBX6 FMNL2 C14orf132 GJA1 APLP1 LARP1 PPIA RAPGEFL1 RAP2A MYH10 GABRB3 FAM171A1 SRP14 PGBD5 VDAC3 GPM6A TSPYL2 B3GAT1 SNN NELL2
CDH18 KBTBD11 SYBU TPT1 GOLM2 AGT CELSR2 NISCH GABBR2 LOC101928307 MT-ND6 STARD3NL SLC14A1 SCRN1 TMSB10 YWHAZ ATP2B1-AS1 RAB3A SLC26A11 ANKRD36B TUBA1C HOMER1 LONRF2 PNPT1 ARF3
WIF1 RASGEF1A LINGO1 COL5A2 ALDOA TUBA1B SLC12A5 CYP1B1 GAS7 TBCB ASS1 PRDX6 HSD17B4 HNRNPK PFKFB3 ATP2B4 SNAP25 DDAH1 STMN3 RGL1 ASTN1 SV2A LOC729732 PDP1 CDH8
ATP1B3 NORAD TENM4 WASF1 IRS2 GDI1 FAIM2 PIP4K2C RASD1 SLC38A2 PTPRF GALNT16 PTTG1IP PLPPR4 CIT CPE PSD3 DDX5 NBPF14 TTC3 NPTN-IT1 DNM1 GJB6 ATL1 MEF2C
ENC1 L1CAM DPYSL2 LRRC4C GOLGA8A PSAP GPAM HS6ST3 TMEM158 PFN2 CALM2 GTF2IP1 KCNB1 CFL1 TSPYL1 SPHKAP COPG2IT1 KCNH3 KLHL2 HADHB HMGN3 ERBIN ABR AQP4 NBPF9
BAIAP3 HNRNPA1 GPM6B TBC1D3H ATP1B1 SIPA1L1 PRNP C2orf80 ELAVL3 LRP11 CES4A FBXL16 RAP1GAP2 ETNPPL RTL8C BBS2 SLC1A3 YTHDF1 TMA7 PRRT2 PPP3CA SESN1 HYOU1 BMPR1B TMEM47
RTN4 CAP2 CNTNAP1 SMIM10L2B ATP2B1 OTUB1 CYP4X1 MIR124-1HG R3HDM1 LINC00294 CHRM1 ZBTB18 ARNT2 HMGB1 MEG3 MT-CO2 CEP126 PTPRZ1 SHANK3 LINGO2 RPH3A SCHIP1 THY1 FABP7 RNPC3
SLC9A6 PPME1 ACTB PCDH9 NBPF15 PIP5K1C RBFOX1 PAK3 MAPT MORF4L1 CENATAC CPEB4 OAT TRIM9 NCOA4 GALNT11 EEF1A1 BRINP1 ARL6IP5 LDHB SERPINI1 TRAPPC8 VSNL1 NOMO2 TJP1
CYP46A1 ATP1A2 MAP3K4 PPL SNPH SLC47A1 NPIPB5 ANKS1B SDC4 PJA2 SLK RNPS1 PAK6 AACS ANXA5 GSTA4 NRGN LBR CDK2AP1 TMEM170B KCNJ9 ULK3 AFG3L2 GABRB1 LOC399491
FSD1 DPY19L3 CDK5RAP3 ADCY2 JPH4 CKB CPNE6 HNRNPA3 HPCA AP1G2 PRPF19 LASP1 ALDH2 PKD1P1 GLUL CHN1 RAP1GAP MLF2 SUMO4 NRSN2 GRIA2 MT-ATP6 PNISR SYT1 MIAT
CALM1 MYCBP2 NEURL1B LDHA CREG2 YWHAB LINC00537 DCAF6 CMTM4 GRAMD1C SUMO2 OLFM1 HERC2P9 UNC5A BASP1 ATCAY MACF1 TMEM130 GARS1

Gene set: Alzheimer's disease DOID-10652 human GSE4757 sample 592
Study: GSE4757
